# azathioprine-338

Organism: Homo sapiens
Source: Harmonizome dataset CMAP Signatures of Differentially Expressed Genes for Small Molecules
Set type: small molecule perturbation
Association: gene-small molecule associations by differential expression of gene following small molecule perturbation
Measurement: gene expression by microarray

Increased expression (98):
- AAAS (aladin WD repeat nucleoporin)
- ABHD2 (abhydrolase domain containing 2, acylglycerol lipase)
- ACAN (aggrecan)
- AGRN (agrin)
- AKAP1 (A-kinase anchoring protein 1)
- AKR1C3 (aldo-keto reductase family 1 member C3)
- ARSA (arylsulfatase A)
- ATP6V0A1 (ATPase H+ transporting V0 subunit a1)
- B3GAT3 (beta-1,3-glucuronyltransferase 3)
- BAZ2A (bromodomain adjacent to zinc finger domain 2A)
- BMAL1 (basic helix-loop-helix ARNT like 1)
- BRAP (BRCA1 associated protein)
- BRF2 (BRF2 general transcription factor IIIB subunit)
- BTBD2 (BTB domain containing 2)
- C2orf68 (chromosome 2 open reading frame 68)
- CAVIN1 (caveolae associated protein 1)
- CCHCR1 (coiled-coil alpha-helical rod protein 1)
- CCL18 (C-C motif chemokine ligand 18)
- CDK10 (cyclin dependent kinase 10)
- CDYL (chromodomain Y like)
- CHERP (calcium homeostasis endoplasmic reticulum protein)
- COQ4 (coenzyme Q4)
- DDX17 (DEAD-box helicase 17)
- DNAJB9 (DnaJ heat shock protein family (Hsp40) member B9)
- DST (dystonin)
- DYRK1A (dual specificity tyrosine phosphorylation regulated kinase 1A)
- EFNB3 (ephrin B3)
- ELMO3 (engulfment and cell motility 3)
- ENO2 (enolase 2)
- EPHB1 (EPH receptor B1)
- FKBP8 (FKBP prolyl isomerase 8)
- FOSL2 (FOS like 2, AP-1 transcription factor subunit)
- FOXRED2 (FAD dependent oxidoreductase domain containing 2)
- FUT2 (fucosyltransferase 2 (H blood group))
- GH1 (growth hormone 1)
- GMEB1 (glucocorticoid modulatory element binding protein 1)
- HCFC1R1 (host cell factor C1 regulator 1)
- HEG1 (heart development protein with EGF like domains 1)
- HERPUD1 (homocysteine inducible ER protein with ubiquitin like domain 1)
- HOXB7 (homeobox B7)
- IL11 (interleukin 11)
- L1CAM (L1 cell adhesion molecule)
- LIG3 (DNA ligase 3)
- LUZP1 (leucine zipper protein 1)
- MFSD12 (major facilitator superfamily domain containing 12)
- MINDY3 (MINDY lysine 48 deubiquitinase 3)
- MINK1 (misshapen like kinase 1)
- MTARC1 (mitochondrial amidoxime reducing component 1)
- MVB12B (multivesicular body subunit 12B)
- MYL10 (myosin light chain 10)
- NCLN (nicalin)
- NMT1 (N-myristoyltransferase 1)
- NOTCH3 (notch receptor 3)
- NOX1 (NADPH oxidase 1)
- NR4A1 (nuclear receptor subfamily 4 group A member 1)
- NRGN (neurogranin)
- NXF2 (nuclear RNA export factor 2)
- OGFR (opioid growth factor receptor)
- ORC4 (origin recognition complex subunit 4)
- PARVA (parvin alpha)
- PDK2 (pyruvate dehydrogenase kinase 2)
- PHF2 (PHD finger protein 2)
- PHF20 (PHD finger protein 20)
- PLPPR2 (phospholipid phosphatase related 2)
- PLSCR3 (phospholipid scramblase 3)
- POLRMT (RNA polymerase mitochondrial)
- PPIL2 (peptidylprolyl isomerase like 2)
- PRDM14 (PR/SET domain 14)
- PRMT7 (protein arginine methyltransferase 7)
- PSG11 (pregnancy specific beta-1-glycoprotein 11)
- RANBP3 (RAN binding protein 3)
- RBM48 (RNA binding motif protein 48)
- SAT1 (spermidine/spermine N1-acetyltransferase 1)
- SF3A2 (splicing factor 3a subunit 2)
- SH3BGR (SH3 domain binding glutamate rich protein)
- SIDT2 (SID1 transmembrane family member 2)
- SLC12A4 (solute carrier family 12 member 4)
- SLC25A28 (solute carrier family 25 member 28)
- SLC30A5 (solute carrier family 30 member 5)
- SLC7A11 (solute carrier family 7 member 11)
- SMAD3 (SMAD family member 3)
- TCEA2 (transcription elongation factor A2)
- TERT (telomerase reverse transcriptase)
- TINF2 (TERF1 interacting nuclear factor 2)
- TMEM161A (transmembrane protein 161A)
- TMF1 (TATA element modulatory factor 1)
- TNFAIP3 (TNF alpha induced protein 3)
- TP53I11 (tumor protein p53 inducible protein 11)
- TRAFD1 (TRAF-type zinc finger domain containing 1)
- TRMO (tRNA methyltransferase O)
- TTLL4 (tubulin tyrosine ligase like 4)
- TTR (transthyretin)
- UBE2O (ubiquitin conjugating enzyme E2 O)
- USF2 (upstream transcription factor 2, c-fos interacting)
- VAC14 (VAC14 component of PIKFYVE complex)
- VPS39 (VPS39 subunit of HOPS complex)
- YIPF6 (Yip1 domain family member 6)
- ZCWPW1 (zinc finger CW-type and PWWP domain containing 1)

Decreased expression (98):
NMNAT2, CYP26A1, CHRM4, LRCH3, CLCN5, SLC17A4, ARG1, DAGLA, TMLHE, FGF22, RASIP1, GDF10, PIN1, ZNF611, HERC3, HAMP, DRC9, ARHGEF28, SAG, KHDRBS3, ZNF160, EGFL6, PCOTH, POU5F1B, ALPK1,
RCN1, CD101, HAO2, SCAI, GABRG2, LRRC31, TMPRSS5, HTR1E, ODAD2, ZC4H2, GABRA4, ASTE1, POGLUT1, ARPIN, ATP8B1, EPCIP, LIN7B, GINS4, SUZ12P1, ALDH2, TINAGL1, CYP2B7P, PREX2, SLC17A3, ZNF329,
NLRP2, TPST2, FCGR1BP, KBTBD4, CLTCL1, GPR157, CA11, ELAPOR1, SSR3, CEND1, OGFRL1, BHMT, ADRA2B, NOX5, KDM5D, TAOK1, ZNF573, PCDHA5, LRRC37A3, HPGDS, CD38, HDAC11, CD5, ZXDC, CYP2C19,
ZIC4, OR52A1, ZNF528, ATP8B2, TUBA4B, ZNF652, TGM5, HTR3B, LINC00574, IFNAR1, LIAS, MEP1B, HSD17B3, TNNT3, CDH22, KCNQ3, TUBB1, INA, APOL6, SLC2A11, SYT2, HAL, NXPH3
